fulvestrant-6925
Homo sapiens, Harmonizome dataset CMAP Signatures of Differentially Expressed Genes for Small Molecules

Set type: small molecule perturbation
Association: gene-small molecule associations by differential expression of gene following small molecule perturbation
Measurement: gene expression by microarray

Increased expression (100):
AHI1, AK1, ANKRD26, AP2A2, APBA2, ASIC2, ASPHD1, ATP6V1C1, B3GNT3, BAAT, BTG2, CASZ1, CCNG2, CD52, CEP164, CEP290, CFAP68, CFLAR, CLDN17, CLMN, CTC1, CXCR4, DALRD3, DCAF11, DCN,
DDIT4, DEPDC5, DNMT3A, DTNA, EMID1, EPAS1, EPOR, FCF1, FGGY, GABBR2, GAS7, GLI3, GNG4, GSDME, GTPBP4, H2AC18, H3C11, HFE, HGF, HLA-DOA, IKBKB, IL1RN, INPP5K, KAZALD1, KCNAB1,
KIF25-AS1, KRT33A, LMF2, LYL1, MAPK8IP3, MFN2, MRC2, MTRF1L, MYBPC3, PDE4DIP, PITPNM1, PLCH1, PPP1R3C, PTGDS, PTN, PTPN2, RAB11B, RAB11FIP5, RARG, RARRES2, RBFA, RGS10, RGS12, RRAGB, RTEL1,
SEMA4G, SERPINA1, SGCG, SIX2, SMG7-AS1, SMURF1, SPTLC2, SRCAP, ST3GAL5, STIM1, SYN2, TAF1C, TECPR2, TGFB2, TLE2, TMCC2, TMEM63A, TRAK1, TSC22D4, UTRN, VAMP5, WSB1, WSCD1, ZCWPW1, ZNF384

Decreased expression (100):
- ZNF692 (zinc finger protein 692)
- CHMP7 (charged multivesicular body protein 7)
- SOAT1 (sterol O-acyltransferase 1)
- SPAG1 (sperm associated antigen 1)
- MKS1 (MKS transition zone complex subunit 1)
- NDUFAF4 (NADH:ubiquinone oxidoreductase complex assembly factor 4)
- BCKDHA (branched chain keto acid dehydrogenase E1 subunit alpha)
- PPAN (peter pan homolog)
- STC2 (stanniocalcin 2)
- SMYD5 (SMYD family member 5)
- AAR2 (AAR2 splicing factor)
- CCND1 (cyclin D1)
- OGFOD1 (2-oxoglutarate and iron dependent oxygenase domain containing 1)
- EGR3 (early growth response 3)
- SMAD7 (SMAD family member 7)
- ZNF587 (zinc finger protein 587)
- MAGOHB (mago homolog B, exon junction complex subunit)
- METTL25B (methyltransferase like 25B)
- CBFA2T3 (CBFA2/RUNX1 partner transcriptional co-repressor 3)
- TSKU (tsukushi, small leucine rich proteoglycan)
- URB2 (URB2 ribosome biogenesis homolog)
- KLF10 (KLF transcription factor 10)
- POMZP3 (POM121 and ZP3 fusion)
- RAPGEFL1 (Rap guanine nucleotide exchange factor like 1)
- CELSR2 (cadherin EGF LAG seven-pass G-type receptor 2)
- JRKL (JRK like)
- SIAH2 (siah E3 ubiquitin protein ligase 2)
- GEMIN4 (gem nuclear organelle associated protein 4)
- FEM1C (fem-1 homolog C)
- TASP1 (taspase 1)
- GCC2 (GRIP and coiled-coil domain containing 2)
- TGIF2 (TGFB induced factor homeobox 2)
- IGFBP4 (insulin like growth factor binding protein 4)
- FOXC1 (forkhead box C1)
- MYBL1 (MYB proto-oncogene like 1)
- TSEN2 (tRNA splicing endonuclease subunit 2)
- SLC38A10 (solute carrier family 38 member 10)
- PDZK1 (PDZ domain containing 1)
- DTL (denticleless E3 ubiquitin protein ligase adapter)
- DCLRE1A (DNA cross-link repair 1A)
- DTX4 (deltex E3 ubiquitin ligase 4)
- MYC (MYC proto-oncogene, bHLH transcription factor)
- NT5C2 (5'-nucleotidase, cytosolic II)
- GRWD1 (glutamate rich WD repeat containing 1)
- CRY1 (cryptochrome circadian regulator 1)
- SLC19A2 (solute carrier family 19 member 2)
- GJA1 (gap junction protein alpha 1)
- GCHFR (GTP cyclohydrolase I feedback regulator)
- FJX1 (four-jointed box kinase 1)
- MAD1L1 (mitotic arrest deficient 1 like 1)
- AHCTF1 (AT-hook containing transcription factor 1)
- ZC3H3 (zinc finger CCCH-type containing 3)
- CLDND1 (claudin domain containing 1)
- DAAM1 (dishevelled associated activator of morphogenesis 1)
- HSPB8 (heat shock protein family B (small) member 8)
- HPS6 (HPS6 biogenesis of lysosomal organelles complex 2 subunit 3)
- ZNF253 (zinc finger protein 253)
- CYBC1 (cytochrome b-245 chaperone 1)
- PUS1 (pseudouridine synthase 1)
- INF2 (inverted formin 2)
- PEX26 (peroxisomal biogenesis factor 26)
- NRIP1 (nuclear receptor interacting protein 1)
- AARSD1 (alanyl-tRNA synthetase domain containing 1)
- RPL23AP7 (ribosomal protein L23a pseudogene 7)
- MICB (MHC class I polypeptide-related sequence B)
- ZNF239 (zinc finger protein 239)
- WDR43 (WD repeat domain 43)
- IER3 (immediate early response 3)
- RASGRP1 (RAS guanyl releasing protein 1)
- PTPN13 (protein tyrosine phosphatase non-receptor type 13)
- MYLIP (myosin regulatory light chain interacting protein)
- UBIAD1 (UbiA prenyltransferase domain containing 1)
- SECISBP2 (SECIS binding protein 2)
- PTCD1 (pentatricopeptide repeat domain 1)
- PRAF2 (PRA1 domain family member 2)
- FHL2 (four and a half LIM domains 2)
- PRELID3B (PRELI domain containing 3B)
- GNL3 (G protein nucleolar 3)
- WRN (WRN RecQ like helicase)
- TXNRD3 (thioredoxin reductase 3)
- ARHGAP11A (Rho GTPase activating protein 11A)
- TWNK (twinkle mtDNA helicase)
- PPIP5K2 (diphosphoinositol pentakisphosphate kinase 2)
- IFNGR2 (interferon gamma receptor 2)
- HSPA4L (heat shock protein family A (Hsp70) member 4 like)
- NPY1R (neuropeptide Y receptor Y1)
- POTEKP (POTE ankyrin domain family member K, pseudogene)
- METTL1 (methyltransferase 1, tRNA methylguanosine)
- PRSS23 (serine protease 23)
- SLC29A2 (solute carrier family 29 member 2)
- BRIX1 (biogenesis of ribosomes BRX1)
- SLC39A14 (solute carrier family 39 member 14)
- RRS1 (regulator of ribosome synthesis 1)
- DDX31 (DEAD-box helicase 31)
- SLC4A2 (solute carrier family 4 member 2)
- BYSL (bystin like)
- CASP3 (caspase 3)
- PFKFB3 (6-phosphofructo-2-kinase/fructose-2,6-biphosphatase 3)
- CXCL12 (C-X-C motif chemokine ligand 12)
- TASOR2 (transcription activation suppressor family member 2)
